Organism: Homo sapiens
Source: Enrichr library LINCS L1000 Chem Pert
Set type: genes differentially expressed after treatment with a drug or compound
Resource: https://clue.io/

Up-regulated or higher (72):
- ATG9A (autophagy related 9A)
- COL1A1 (collagen type I alpha 1 chain)
- ZNF451 (zinc finger protein 451)
- TMEM97 (transmembrane protein 97)
- IGHM (immunoglobulin heavy constant mu)
- ARL6IP1 (ARL6 interacting reticulophagy regulator 1)
- AKR1B1 (aldo-keto reductase family 1 member B)
- EPOR (erythropoietin receptor)
- DIPK2B (divergent protein kinase domain 2B)
- TMCC1 (transmembrane and coiled-coil domain family 1)
- HSD17B11 (hydroxysteroid 17-beta dehydrogenase 11)
- CTNNAL1 (catenin alpha like 1)
- HNRNPAB (heterogeneous nuclear ribonucleoprotein A/B)
- CRY2 (cryptochrome circadian regulator 2)
- RBMX (RNA binding motif protein X-linked)
- ADH5 (alcohol dehydrogenase 5 (class III), chi polypeptide)
- NOTCH1 (notch receptor 1)
- ATP5F1D (ATP synthase F1 subunit delta)
- DDX28 (DEAD-box helicase 28)
- HOXA11 (homeobox A11)
- GALR1 (galanin receptor 1)
- NALF2 (NALCN channel auxiliary factor 2)
- CD74 (CD74 molecule)
- ASRGL1 (asparaginase and isoaspartyl peptidase 1)
- TNFAIP8 (TNF alpha induced protein 8)
- CDKN1B (cyclin dependent kinase inhibitor 1B)
- NOS3 (nitric oxide synthase 3)
- IL16 (interleukin 16)
- HEBP1 (heme binding protein 1)
- PHKB (phosphorylase kinase regulatory subunit beta)
- CEP76 (centrosomal protein 76)
- PTK2B (protein tyrosine kinase 2 beta)
- ATXN10 (ataxin 10)
- CDC14A (cell division cycle 14A)
- RANBP3 (RAN binding protein 3)
- ATF1 (activating transcription factor 1)
- PTPRO (protein tyrosine phosphatase receptor type O)
- BET1 (Bet1 golgi vesicular membrane trafficking protein)
- UBE2C (ubiquitin conjugating enzyme E2 C)
- CDH3 (cadherin 3)
- AHNAK (AHNAK nucleoprotein)
- CAPZA2 (capping actin protein of muscle Z-line subunit alpha 2)
- VEGFA (vascular endothelial growth factor A)
- CYP2W1 (cytochrome P450 family 2 subfamily W member 1)
- EMC7 (ER membrane protein complex subunit 7)
- CYP2R1 (cytochrome P450 family 2 subfamily R member 1)
- OR2B2 (olfactory receptor family 2 subfamily B member 2)
- CCR9 (C-C motif chemokine receptor 9)
- GNAS (GNAS complex locus)
- RAB2A (RAB2A, member RAS oncogene family)
- ALDH1A3 (aldehyde dehydrogenase 1 family member A3)
- AP1M2 (adaptor related protein complex 1 subunit mu 2)
- APOE (apolipoprotein E)
- ATP1A1 (ATPase Na+/K+ transporting subunit alpha 1)
- KCNJ1 (potassium inwardly rectifying channel subfamily J member 1)
- ABCF3 (ATP binding cassette subfamily F member 3)
- CYP3A43 (cytochrome P450 family 3 subfamily A member 43)
- BLCAP (BLCAP apoptosis inducing factor)
- DUSP1 (dual specificity phosphatase 1)
- SMNDC1 (survival motor neuron domain containing 1)
- MAIP1 (matrix AAA peptidase interacting protein 1)
- CCL17 (C-C motif chemokine ligand 17)
- NFATC3 (nuclear factor of activated T cells 3)
- GPX2 (glutathione peroxidase 2)
- ATP6V1E1 (ATPase H+ transporting V1 subunit E1)
- BAZ2A (bromodomain adjacent to zinc finger domain 2A)
- BBS4 (Bardet-Biedl syndrome 4)
- VPS26C (VPS26 endosomal protein sorting factor C)
- HNRNPH3 (heterogeneous nuclear ribonucleoprotein H3)
- VAV3 (vav guanine nucleotide exchange factor 3)
- SZRD1 (SUZ RNA binding domain containing 1)
- ADRA1A (adrenoceptor alpha 1A)

Down-regulated or lower (35):
ACAA2 AGPAT1 ALMS1 ANK2 ATP8B4 CAMLG CCHCR1 CCL22 CHD8 CLOCK CNOT7 COPZ1 CRB1 DENR ENOPH1 EPS8L2 FOXG1 GFI1B GNRHR GRN HTATSF1 IQGAP1 ITCH ITGA8 KAT2B
KCNK5 KIR3DL1 MAPKAPK2 NPR2 NPRL2 P4HA2 PSORS1C2 RECK SLC37A4 UGDH

Set: CPC006 PC3 24H-rosiglitazone hydrochloride-80.0
